Gene list: CPC004 HT29 6H-epirubicin hydrochloride-10.0
Species: Homo sapiens
Database: Enrichr library LINCS L1000 Chem Pert
Set type: genes differentially expressed after treatment with a drug or compound
Resource: https://clue.io/

Up-regulated or higher (68):
- ABCF3 (ATP binding cassette subfamily F member 3)
- ACOX1 (acyl-CoA oxidase 1)
- ADCY9 (adenylate cyclase 9)
- ADSL (adenylosuccinate lyase)
- AGTR1 (angiotensin II receptor type 1)
- AKAP13 (A-kinase anchoring protein 13)
- AMACR (alpha-methylacyl-CoA racemase)
- ANGPT2 (angiopoietin 2)
- APOBEC3A (apolipoprotein B mRNA editing enzyme catalytic subunit 3A)
- APOC4 (apolipoprotein C4)
- APOD (apolipoprotein D)
- APOOL (apolipoprotein O like)
- AQP4 (aquaporin 4)
- ARHGAP11A (Rho GTPase activating protein 11A)
- ASGR2 (asialoglycoprotein receptor 2)
- ASH1L (ASH1 like histone lysine methyltransferase)
- ASRGL1 (asparaginase and isoaspartyl peptidase 1)
- ATP6V0A1 (ATPase H+ transporting V0 subunit a1)
- ATP7A (ATPase copper transporting alpha)
- ATXN2L (ataxin 2 like)
- BCKDHB (branched chain keto acid dehydrogenase E1 subunit beta)
- BCLAF1 (BCL2 associated transcription factor 1)
- BRCA2 (BRCA2 DNA repair associated)
- BZW2 (basic leucine zipper and W2 domains 2)
- C14orf132 (chromosome 14 open reading frame 132)
- C21orf91 (chromosome 21 open reading frame 91)
- CCDC81 (coiled-coil domain containing 81)
- CDIP1 (cell death inducing p53 target 1)
- CFAP298 (cilia and flagella associated protein 298)
- CHRNA2 (cholinergic receptor nicotinic alpha 2 subunit)
- CPSF7 (cleavage and polyadenylation specific factor 7)
- CSDE1 (cold shock domain containing E1)
- DCAF11 (DDB1 and CUL4 associated factor 11)
- DPT (dermatopontin)
- DRD1 (dopamine receptor D1)
- E2F1 (E2F transcription factor 1)
- ELK1 (ETS transcription factor ELK1)
- ESR2 (estrogen receptor 2)
- F3 (coagulation factor III, tissue factor)
- FLNA (filamin A)
- FLT1 (fms related receptor tyrosine kinase 1)
- GABRP (gamma-aminobutyric acid type A receptor subunit pi)
- GPRASP3 (G protein-coupled receptor associated sorting protein family member 3)
- GRK5 (G protein-coupled receptor kinase 5)
- GYG2 (glycogenin 2)
- HAB1
- IFT81 (intraflagellar transport 81)
- INPP5K (inositol polyphosphate-5-phosphatase K)
- LDB1 (LIM domain binding 1)
- LINC00588 (long independently transcribed non-coding RNA 588)
- MAPKBP1 (mitogen-activated protein kinase binding protein 1)
- MTF2 (metal response element binding transcription factor 2)
- NKAPD1 (NKAP domain containing 1)
- OLFM1 (olfactomedin 1)
- PAGR1 (PAXIP1 associated glutamate rich protein 1)
- PDGFRA (platelet derived growth factor receptor alpha)
- PMM2 (phosphomannomutase 2)
- PTMA (prothymosin alpha)
- PTN (pleiotrophin)
- SEC63 (SEC63 protein translocation regulator)
- SKP1 (S-phase kinase associated protein 1)
- SLC37A4 (solute carrier family 37 member 4)
- TCF12 (transcription factor 12)
- TM9SF3 (transmembrane 9 superfamily member 3)
- TRAPPC13 (trafficking protein particle complex subunit 13)
- WASHC4 (WASH complex subunit 4)
- WDR83OS (WD repeat domain 83 opposite strand)
- ZNF132 (zinc finger protein 132)

Down-regulated or lower (118):
FOXF1, ANK1, CYLD, DOK5, FKBP4, ICAM3, RFPL2, ABCA5, TCERG1, ALOX12, CNOT4, IGF2R, KIF14, PRR5, ATP2B3, KLHL21, TSR3, RABGAP1, AUH, PSMD2, ARPC2, ICAM1, EYA2, FCER2, IARS2,
EPHA3, TASOR2, MAP2K3, ALX3, FAM149B1, CLEC1B, EDA2R, ACAA1, SH3BP5, COL9A2, STAT5B, CRISP3, ADK, IQGAP1, CYP4A11, GARRE1, ALDOA, USP14, AMDHD2, PPP2R5B, ELAC1, EGFR, GNPDA1, BBIP1, DTNA,
AP1M2, PCM1, AURKA, HIF1AN, CUL9, PPP1R14B, HDLBP, CRBN, BCR, NUS1P3, DEGS1, DDIT4, SOX11, CTF1, DBI, ZNF586, CD63, HOXD10, RAB3GAP1, CACNA1I, NOP16, PSMD10, DNM1, CCKAR, DIP2C,
EIF2B1, CTSD, DDX4, SFN, DEFB1, EPO, DMAC2L, C6orf120, TP53BP1, CMAS, REEP5, CTSE, METRN, ABCA6, DAXX, ANPEP, ATG12, CTRL, CTTN, EED, ATG4B, HSD17B11, ANO10, FAM124B, NNT,
IGHM, BATF, SMNDC1, HAVCR1, RECK, FFAR3, GSK3A, ABCF1, XPNPEP2, MAPKAPK2, HDC, ATP2C1, COPB2, SNHG20, FANCI, CSTF2T, CHIC2, LIPA
